Generalized seizures C0234533 rat GSE1156 sample 342
Rattus norvegicus, Enrichr library Disease Perturbations from GEO

Study: GSE1156
Set type: genes differentially expressed in disease samples or models against controls
Resource: http://www.ncbi.nlm.nih.gov/geo/

Up-regulated or higher (282):
Nbl1, Rps3, Gap43, Adissp, Ndufs6, Il4r, Bin1, Tle5, Rps15a, Rpl8l1, Gpx1, Rpl19l4, Got1, Tf, Hspa4, Ptp4a2, Psma7, Faim2, Rps2, Gaa, Phb2, Ybx1, Ensa, Cst3, Mpc1,
RT1-A2, Ndufb9, Pmepa1, Rps16, Hck, Cox5a, Eif5b, Dnaja2, B2m, Atp5f1e, Rplp2, Ifitm3, Calm1, Tufm, Tpst2, Mylk2, Eno1, Rpl29, Mapk8ip1, Papss1, Slc4a3, Hnrnpk, Cox6b1, Aldoa, Pip4p1,
Cbfb, Ccng1, Rps17, Nrn1, Bax, Mif, Eno2, Nphp1, Cd151, Ctbp1, Wiz, Cuta, Rps18, Flot1, Hspa5, Eif4ebp1, Pip5k1c, Ppia, Ndufa9, Park7, Cd63, Becn1, Hspb1, S100a4, Nedd8,
Pgam1, Ndufb4, C1qb, Madcam1, Tmed10, Rps24, Rpl27, Dnaaf9, Uqcr11, Hspa8, Polr2f, Or13p4, Rps6, mt-Nd6, Copz1, Ptprn, mt-Cytb, S100a10, Rps27a, Uba52, Tmsb10, Rps21, Psat1, Ttr, Camk2n1,
Tubb2b, Fth1, Cxcl14, Cyb5a, Ndufa8, Gsk3a, Bsg, Sod1, Ndufb8, Rps5, Pacs1, Ninj1, Hadha, RT1-CE12, Gnb1, Basp1, Ppib, Anxa5, Gnb2, Psma5, Rpl36, Stx7, Aprt, Aatk, Cd81,
Ndufs5, Nat2, Adgrl1, Ckb, Prdx2, Pdia6, Anxa2, Enpp2, Lrrc59, Nme2, Hsp90aa1, Ins2, Rack1, Csrp1, Mprip, Mt2, Ndufb2, Metap2, Taf10, Rpl35, Rpl23, Cfl1, Eif4h, Ndufc1, Rpl3,
Psma3, Cabin1, Cdo1, Rps23, Apoe, Hspd1, Hbb-b1, Selenow, Dad1, Chgb, Lgals3, Tecr, Tubb4b, Psma6, Atp9b, Psmb4, Rab11fip3, Myl12b, Coxfa4, Atp5pd, Ndufs7, Rpl32l3, mt-Nd1, Rpl10, Cox6a1,
Slc7a5, Flot2, Ddn, Rps8, Rgs14, Vim, mt-Co2, Atp5mc1, Mog, Pfn1, Rpl12l2, Gfap, Rpl10a, Stx1a, Lxn, Psme1, Ndufab1, Hras, Rps14, Rps25, Taf6, Hnrnpu, Cdk4, Plekhm2, Tuba1a,
Gsto1, Dnajb1, LOC687048, Mal, Gstp1, H19, Rpl13a, Ndufb10, Dynlrb1, Rps26, Rpl30, Ftl1, Ubr5, Gapdh, Nsfl1c, Cyp2a1, Fbxo2, Mfsd6, Camkk1, Sys1, Olr1469, Pcp4, Rpl17, Hsp90ab1, Atp5po,
Ppid, Pfkp, LOC100363434, Rpl31, Sult5a1, Zfp36l1, Cox7a2l, Rpl11, Pcna, Apex1, Rpl15, Timp1, Cox5b, Tuba1b, Snrnp70, B4galt6, Tagln3, Cyc1, Rps10, Sptan1, Fabp5, Rpl26, RT1-T24-4, Cox7a2, Ctss,
Clu, Ppp2r5a, Fis1, Ptp4a1, Acot7, Serbp1, Gpx4, mt-Atp6, Mt3, Sst, Opcml, Itih3, Morf4l2, Cdc42, Vgf, Rpl12, Fabp7, Trappc1, Arf5, Stmn4, LOC100361259, Vamp3, Ppp1r9b, Ptgds, Vps4a,
Slc35b1, Nell2, Rps11, Ndufb3, Myt1l, Mapk3, Rpl8

Down-regulated or lower (318):
Tsc22d1, Rtn1, Grk2, Ythdf3, Rab6a, Ubc, Gnas, Dnajb9, Adar, Chmp1a, Aldoc, Agtpbp1, Fabp6, Nsf, Tns3, Eif2b2, Map2, Slc25a23, Eif5, Reln, Cnrip1, Pitpna, Fyn, Cox4i2, Atp6ap1,
Nedd4, Akap11, Rara, Idh3g, Ptma, Lbh, Atp5pb, Ppp3r1, Rpl37, Dcakd, Apod, Nptn, Ywhaq, Azin1, Chn1, Pgk1, Nnat, Slc25a5, Prkar1a, Cpd, Slc25a51, Polr2a, Cplx2, Syt4, mt-Nd5,
Paics, Rasgrp1, Tuba4a, Camkv, Ap2m1, Mrpl3, Myl6b, Ercc1, Unc5a, Atp6v1d, Ywhah, Plekha1, Sirt2, Dlg3, Mapt, Gria2, Vamp2, Calr, Bcat1, Arl6ip4, Rap1b, Btg1, Kcna1, Atp6v0a1, HBA1,
Prnp, Hsd11b1, Psmd2, Gatm, Nrcam, Glul, Syn1, mt-Nd4, Nefm, Med25, Tmbim6, Srpk2, Prps1, Msmo1, Plp1, Tspan3, Hspe1, Tubb5, Rpl4, Calb1, Crmp1, Taldo1, Rpl22, Calm2, Matr3,
Fkbp1a, Polr3k, Scd3, Hivep2, Ppp1cb, Dlat, Tnrc6b, Rpl18a, Lamc1, Arc, Rps15, Eif4g2, Snrpn, Cyfip2, Capza1, Sparcl1, Dgkz, Tef, Atp1b1, Eef1g, Mfn2, Bnip3l, Dbn1, Snrpel1, Mtpn,
Ap2b1, Atp6v1c1, Eaf1, Rasgrf1, Fgfbp3, Rpl19, Hikeshi, Prkcg, Eloc, Prkcb, Calm3, Olfm1, Tmed2, Sub1, Atp5f1c, Ywhab, Ndrg2, Rhob, Inpp4a, Gnai1, Agt, Arf3, Napa, Sptbn2, Eif4a2,
Eef2, Abcd3, Mapk1, Syt11, Gabrb3, Sec62, Tsr2, Gabrg2, Hmgcs1, Slc24a2, Maea, Pcsk2, Gabrg1, Slc12a5, Zmym3, mt-Co1, Spop, Snn, Kras, Kcnab1, Dnm1, Hpca, Gad1, Nrxn1, Dnaja1,
Sfpq, Pou3f3, Mras, Ppp3ca, Aqp4, Vhl, Ywhaz, Apc, Rab7a, Atp6v1a, Bex3, Sh3gl2, Ubald1, Hk1, Serpine2, Grina, Gucy1b1, Pi4ka, Cnih2, Ppp2r2b, Atp5f1a, Mdh1, Mtch2, Tmsb4x, Gja1,
Atp6v0c, Thy1, Atp2a2, Sdha, Atp5f1b, Tpi1, Mgst3, Eef1a2, Atp1a1, Dlg4, Apbb1, Cnr1, Gdi1, mt-Nd2, LOC100364212, Ucp2, Tuba1c, Trim32, Nrgn, Cap2, Stxbp1, Trim8, Ppp2cb, Ppp6c, Atp1a2,
Arf1, Mfge8, Pde2a, Gpc1, Tpt1, Tmem59, Pja2, Naca, Hnrnpa3, Scd, Ndufc2, Cdc42bpb, Sv2b, Gng10, Actg1, Picalm, Vps29, Arf4, Hbbl1, mt-Co3, Dhx9, Nr4a1, Rps29, Maz, Atp1b2,
Rplp0, Mbp, Map1lc3a, Ugt8, Ttc3, Ppp3cb, Stmn1, Ldhb, Tspan17, Nefl, Nos1ap, Prkar1b, Ubqln1, Snap25, Rims1, Rpl9, Cplx1, Vsnl1, Ncdn, Gls, Slc4a4, H3f3b, Syt1, Xpnpep1, Gnao1,
Dpp6, Cntnap1, Atp6v1b2, Ndrg4, Mapre1, Rraga, Dmtf1, Kif3c, Gabarap, Gria1, Itpka, Slc25a3, Auh, Cadm1, Nucb1, Alas2, Cnbp, Ppp1r2, Prkacb, Rcn2, Cntn1, Gdi2, Ubac2, Anapc5, Pcmt1,
Aplp2, Nrp1, Ina, Slc16a1, App, Ncam1, Scg3, Rab3a, Aph1a, Atp2b2, Ptn, Ppp2ca, Rab11a, Slc6a1, Cltc, Pabpc4, Serinc3, Ddx3x
